# NR2C2 KO MOUSE GSE3065 CREEDSID GENE 2722 UP

Organism: Mus musculus (genes given as human orthologs)
Source: ChEA3 benchmark signatures
Content: genes that go up after a single transcription factor is knocked out, knocked down or overexpressed (GEO study)

Genes (282):
ABRACL, ACTB, ACTG1, ADAR, ADGRE5, AGO2, AHSP, ANP32B, AP1S3, AP3S1, ARHGAP45, ARPC3, ARPC5, ATP5MC3, ATP5MK, ATP6AP2, ATP6V0C, ATP6V1F, B2M, BACH2, BAZ1A, BCL2L11, BTG1, BTG2, BUD23,
BUD31, CACYBP, CALM2, CBFB, CBLB, CCNL1, CCR6, CCR7, CD274, CD53, CD69, CD74, CD79A, CDK11B, CEP43, CERK, CHCHD2, CLK1, CLTC, CMPK2, CNOT6L, CNOT8, CNTD1, CREM, CTSE,
CXCL10, CXCR4, CYFIP2, CYTIP, DAXX, DAZAP2, DDX17, DDX39B, DDX3X, DEK, DHX15, DMXL1, DNAJA1, DNAJC7, DTX3L, DUSP1, DUSP5, EEF1E1, EGR1, EGR2, EGR3, EHD4, EIF1, EIF3F, EPHX1,
ETS1, EZR, FABP5, FAM3C, FAU, FCF1, FCMR, FEN1, FOSL2, FTH1, FYN, GAS5, GEM, GFI1, GIGYF1, GMFG, GRAMD2B, GRIPAP1, GSTT2, GTF2A2, GVINP1, H2AZ1, H3-3A, H3-3B, HELZ2,
HILPDA, HNRNPA1, HNRNPA3, HNRNPH2, HSPA1A, HSPA1B, HSPA5, HSPA8, HSPD1, HSPE1, HSPH1, IFI35, IFIH1, IFIT1, IFIT2, IFIT3, IFITM3, IFRD1, IGHM, IGLC2, IL2RG, IRF1, IRF7, IRF9, IRGM,
ISG15, ISG20, JCHAIN, JUNB, KRAS, LAMTOR1, LAMTOR3, LAPTM5, LGALS8, LGALS9, LIMD2, LPXN, LSM4, LY86, MAFK, MCL1, MNDA, MRPL30, MRPL39, MX1, MYB, NDUFA13, NDUFA2, NME1, NR1I4,
NR4A2, NR4A3, NSMAF, NT5C3A, OASL, OAZ1, ODC1, OSBPL8, PABPN1, PARP14, PARP9, PCBP1, PCBP2, PDCD5, PDCL3, PDE2A, PFN1, PIK3AP1, PIK3IP1, PLAC8, PLGRKT, PLK2, PML, POU2AF1, PPIA,
PPP1CC, PRKCD, PSAP, PSMA3, PSMA4, PTGER4, PTK2B, PTMA, PYHIN1, RAB5A, RANBP2, RAP1B, RBM45, REL, RERE, RGS1, RGS2, RIGI, RNF114, RNF145, RNF213, RNF44, RPL19, RPL22, RPL27,
RPL35A, RPL36AL, RPL37A, RPL39, RPL5, RPL7, RPLP1, RPS11, RPS20, RPS23, RPS24, RPS27, RPS28, RPS7, RSAD2, RSRP1, RTP4, SAA3P, SAMD9L, SARS1, SAT1, SELENOK, SEPTIN7, SET, SETDB2,
SF1, SFT2D1, SHISA5, SLA, SLC38A1, SLC44A2, SMG7, SNHG8, SNN, SNRPG, SNX2, SNX5, SORL1, SPIB, SPP1, SRSF4, SSR3, STAT1, STK17B, SUB1, SUN2, TAMALIN, TAPBP, TCEAL9, TCF12,
TGIF1, TMA7, TMEM131, TMSB10, TMSB4X, TOR1AIP1, TOR3A, TPD52, TPST1, TPST2, TRIM25, TRIM56, TRRAP, TSPAN14, TUBA1A, TUBA1B, TUBA4A, U2AF2, UBC, USP18, VBP1, VMP1, VPS37B, WDR26, XAF1,
XIST, ZBP1, ZBTB11, ZBTB18, ZFP36, ZHX2, ZUP1
